Set: CA-60-RU13_10uM
Species: Homo sapiens
Database: Harmonizome dataset NIBR DRUG-seq U2OS MoA Box Gene Expression Profiles
Description: Dose=10uM (Novartis)
Set type: drug perturbation
Association: gene-drug perturbation associations by differential expression of gene following drug perturbation
Measurement: gene expression by RNA-seq

Increased expression (22):
- PPDPF (pancreatic progenitor cell differentiation and proliferation factor)
- CST3 (cystatin C)
- RPS18 (ribosomal protein S18)
- TGFB1I1 (transforming growth factor beta 1 induced transcript 1)
- SNU13 (small nuclear ribonucleoprotein 13)
- CDC20 (cell division cycle 20)
- UBC (ubiquitin C)
- RPS16 (ribosomal protein S16)
- TNNT1 (troponin T1, slow skeletal type)
- GSTP1 (glutathione S-transferase pi 1)
- FTL (ferritin light chain)
- RPP21 (ribonuclease P subunit p21)
- RRP9 (ribosomal RNA processing 9, U3 small nucleolar RNA binding protein)
- BLVRB (biliverdin reductase B)
- EIF4EBP1 (eukaryotic translation initiation factor 4E binding protein 1)
- TIMM8B (translocase of inner mitochondrial membrane 8 homolog B)
- TMEM258 (transmembrane protein 258)
- NBEAL1 (neurobeachin like 1)
- UBE4B (ubiquitination factor E4B)
- PRAF2 (PRA1 domain family member 2)
- APEH (acylaminoacyl-peptide hydrolase)
- HSPB1 (heat shock protein family B (small) member 1)

Decreased expression (12):
- TRIM37 (tripartite motif containing 37)
- JPT1 (Jupiter microtubule associated homolog 1)
- FGF1 (fibroblast growth factor 1)
- ABHD10 (abhydrolase domain containing 10, depalmitoylase)
- ARF6 (ARF GTPase 6)
- ACTG1 (actin gamma 1)
- POTEF (POTE ankyrin domain family member F)
- MAGED1 (MAGE family member D1)
- TIMM17A (translocase of inner mitochondrial membrane 17A)
- E2F4 (E2F transcription factor 4)
- ITPA (inosine triphosphatase)
- DHRS2 (dehydrogenase/reductase 2)
